Organism: Homo sapiens
Source: Enrichr library RNAseq Automatic GEO Signatures Human
Set type: genes differentially expressed between conditions of a GEO RNA-seq study

Up-regulated or higher (250):
ABCA2, ABCA3, ABHD17B, AC022182.2, ADGRE2, ADGRL2, AFF1, AGRN, AHCY, AJUBA, AKAP13, AKNA, ALDH5A1, ALPK3, ANKRD12, ANKRD28, ANXA1, ANXA2R, ARAP3, ARHGAP23, ARHGAP5, ARHGEF17, ARHGEF25, ARRB2, ARRDC3,
ATF3, ATP6V0A1, B3GALNT2, BAZ1A, BAZ2A, BBX, BCAT1, BCL3, BICC1, BLTP3B, BMF, BNIP3P41, BP-21264C1.1, BRWD3, BTG3, CA2, CAMK2D, CAND2, CARD11, CCPG1, CD163, CD37, CD47, CDC42EP2, CDCA7,
CDCA7L, CDH24, CDK18, CDKN1A, CDKN2C, CFH, CHST11, CKB, CMYA5, COL27A1, COL6A2, COL8A2, CPAMD8, CPEB2, CSPG4, CTD-2184D3.1, CTSC, CYP1B1, DNAJC13, DNM1, DR1, DST, DTX3, DUSP5P1, DYRK1A,
DZIP1, E2F5, EEF1A2, EPB41L2, ETV1, ETV5, F2RL3, FCGR1A, FCGR1BP, FCGR2A, FHL1, FOXO1, FOXP1, FOXP2, FTH1, FZD8, G0S2, GJC1, GNG12, GNG4, GPR132, GPR153, GPR65, GZMA, H1-3,
H2BC7, H2BC9, H4C6, HBEGF, HEBP2, HLTF, HOMER1, HOXA5, HS3ST4, HSD11B1, ICAM1, IDS, IGF1R, IGF2BP1, IL10RA, IL1B, IL1RN, IL7R, IPCEF1, IQGAP2, ISYNA1, ITGA1, ITGAL, ITPR1, JMJD1C,
KCNN2, KCNQ5, KDM6B, KIF1A, KLHL13, LHX2, LIMA1, LPXN, LRP1, LST1, LY75-CD302, MEF2D, MEI1, MEIS1, MELTF, MGA, MIER3, MLXIPL, MMP14, MS4A6A, MTCL1, MXRA7, MYO1C, NBEA, NCAM1,
NCF4, NCOA4, NFIX, NFKB2, NFKBIZ, NKX6-1, NR4A1, NRIP1, OBSCN, PAM, PCDH9, PDLIM1, PDPN, PHF10, PHLDB1, PIK3CG, PLAUR, PLD1, PLPP3, PLXNB2, PNPLA2, POLR1B, PPP1R27, PRKACB, PSMB5,
PTGR3, PTK2, RAPGEF2, RASA4, RCSD1, RERE, RHBDF2, RHOBTB1, RIOX2, RNASE6, RNH1, RRM2, RUNX1, S100A8, SAMD9, SCAMP5, SCHIP1, SEPTIN11, SFRP2, SH2D3C, SINHCAF, SIRPB2, SKAP2, SLC12A3, SLC29A1,
SLC37A2, SLC44A2, SLC7A2, SLC7A8, SLITRK4, SMC4, SNED1, SPATA6, SPRED2, SSX2IP, ST13, ST6GAL1, STAG1, STK17B, STOM, TBC1D16, TGFB3, TGFBI, TGIF1, TIFAB, TMEM121B, TMEM218, TNF, TNN, TNNT1,
TNS1, TP53I11, TP63, TRAPPC9, TRIB1, TRIM22, TRIM5, TRIO, TSHZ1, TTC28, TTYH2, UNC5C, USP32, WASF3, WDR27, WDR49, WIPF1, WLS, YAP1, ZCCHC2, ZDBF2, ZFHX2, ZNF516, ZNF718, ZSWIM6

Down-regulated or lower (249):
ABCA1, ACAP1, ACSL1, ADCY9, ADD3, ADGRA2, AGPAT3, AHNAK, AKR1C3, ANKRD33B, AOPEP, AP1S2, APCDD1, APLP2, APOBR, ARHGAP44, ARHGEF3, ARID5B, ARPP21, ASAP2, ASGR2, ATP10A, B4GALT5, BASP1, BCL2,
BEX1, BHLHE40, BMP2, C1orf21, CADM1, CAMK1D, CASZ1, CCDC88C, CCND1, CCR1, CCR2, CD109, CD1D, CD44, CD93, CDC42EP3, CDHR1, CEPT1, CES1, CFP, CHML, CHST13, CHST2, CITED2, CKAP4,
CNDP2, COL23A1, COTL1, CRIM1, CRISPLD2, CTSG, CXCL1, CXCL8, CXCR4, CYBB, CYP51A1, DAPK1, DDX10P1, DEF6, DHCR24, DHRS9, DIP2B, DIPK1C, DISC1, DLL4, DLX3, DPP4, EGLN1, ELANE, ENC1,
EPAS1, EPB41L3, EPHB3, ETS2, FAM107B, FAM135B, FAM168A, FAM20C, FAM32A, FAM43A, FAR2, FAT1, FES, FGL2, FOXP4, FRY, FSTL4, GAB2, GLIS3, GPR68, GYG2, H2BC6, HIPK2, HIVEP3, HLA-B,
HLA-C, HOMER3, HSPG2, HUNK, ID2, IGFBP5, IGFBP7, IL13RA1, ITGA4, ITGB5, JARID2, KANK4, KCND2, KCTD12, KLF4, LAMC1, LRP5, LRRC37A16P, LRRC8C, LSP1, LTA4H, LYZ, MAML2, MAP3K5, MARCKS,
MCU, MGAT4A, MICU1, MMP9, MPRIP, MPZL1, MRPL33, MS4A3, MSN, MST1, MYBPH, MYCBP2, MYLIP, MYO1E, MYOF, NBPF14, NCK2, NDRG1, NHSL2, NID1, NKD2, NOL4L, NOTCH2, NOTCH2NLA, NPY1R,
NRG4, NUDT4, NXF3, NXT2, OAF, OLFML2A, ONECUT2, P2RY8, PAQR8, PCDH20, PDE7A, PHACTR3, PID1, PITPNC1, PLD3, PLEKHA2, POLR1F, PPFIA2, PPFIBP1, PRICKLE1, PRKCA, PRLR, PTGER3, PTGER4, PTGFRN,
PTPN14, PTPRN2, RAB27A, RAB44, RAB7B, RALGAPA2, RASA1, RASA3, RASSF2, RBPJ, RET, RHOU, RNF125, RNF217, RNF24, ROCK2, RUNX3, S1PR3, SAMHD1, SCUBE1, SDC2, SEMA6A, SEPTIN3, SERPINB10, SERPINB9,
SESN3, SIGLEC7, SIPA1L1, SIPA1L3, SIRPA, SIRPB1, SLAIN1, SLC39A8, SLC6A6, SMYD3, SNX10, SOBP, SORL1, SPOCK1, SPTLC2, SRGN, ST3GAL1, STAG2, TBC1D8, TENM3, TENT5A, TENT5C, TEX2, TGFBR1, THBS4,
THSD7A, TIMP3, TLN1, TLR2, TLR4, TMEM47, TMEM65, TNFRSF11A, TNS3, TP53INP2, TRIB2, TSPAN14, TSPAN5, TUBA8, UBR3, VAT1L, WDFY1, XYLT1, ZEB1, ZFP36L2, ZNF100, ZNF43, ZNF438, ZNF808

Set: Stag2 Structure Contributing Deregulated GSE111537 1
Study: GSE111537
